Organism: Homo sapiens
Source: Harmonizome dataset Tahoe Therapeutics Tahoe 100M Perturbation Atlas
Set type: drug perturbation
Association: gene-drug perturbation associations by differential expression of gene following drug perturbation
Measurement: gene expression by RNA-seq

Increased expression (100):
SCD, EEF2, HSP90B1, HSP90AB1, TXNRD1, HSPA5, GAPDH, ERRFI1, VIM, GPRC5A, PCBP2, PABPC1, NPM1, POTEF, RAI1, SLC4A7, PGK1, CANX, UAP1, HSPA9, EZR, APP, GARS1, EREG, ZFP36L1,
SPAG9, LDHA, CALR, PTMA, RPS18, RTN4, ERO1A, TMEM41B, UBC, EIF1, ADAM17, RPL3, PPP2R2A, MATR3, ITGB1, MACF1, HMGA1, CTNNA1, HOOK2, DYNC1H1, CSNK1A1, SET, MYH9, CENPF, YBX1,
YWHAQ, TOP1, RERE, CSDE1, GCNT2, HSP90AA1, LOC112694756, NUP58, DNAJC5, YWHAE, ARHGAP29, GOLGA4, PDIA6, GSK3B, TRIP12, KDM3A, SRRM2, MSN, USP9X, KTN1, AHNAK, IPO7, IGF2BP3, KMT2C, PLK2,
DSCAM, YWHAG, MAP1LC3B, MCL1, ANXA1, FXR1, XPO1, CKAP5, CNBP, OGA, UBR4, SYNCRIP, ENO2, UPP1, YWHAZ, TNPO1, HSPD1, RAD23B, ZFAND3, ZEB1, EEF1A1, KIF5B, AARS1, WDR45B, ARL6IP1

Decreased expression (100):
- TP63 (tumor protein p63)
- PSD3 (pleckstrin and Sec7 domain containing 3)
- IMMP2L (inner mitochondrial membrane peptidase subunit 2)
- CADM2 (cell adhesion molecule 2)
- CD44 (CD44 molecule (IN blood group))
- SEMA3A (semaphorin 3A)
- ZDHHC14 (zDHHC palmitoyltransferase 14)
- NFAT5 (nuclear factor of activated T cells 5)
- DST (dystonin)
- HLA-B (major histocompatibility complex, class I, B)
- PARP14 (poly(ADP-ribose) polymerase family member 14)
- STAT1 (signal transducer and activator of transcription 1)
- RIGI (RNA sensor RIG-I)
- DPYD (dihydropyrimidine dehydrogenase)
- WARS1 (tryptophanyl-tRNA synthetase 1)
- RNF213 (ring finger protein 213)
- SP100 (SP100 nuclear body protein)
- DDX60L (DExD/H-box 60 like)
- EHBP1 (EH domain binding protein 1)
- RASSF8 (Ras association domain family member 8)
- PDE10A (phosphodiesterase 10A)
- CFAP299 (cilia and flagella associated protein 299)
- TNS3 (tensin 3)
- PLSCR1 (phospholipid scramblase 1)
- EIF2AK2 (eukaryotic translation initiation factor 2 alpha kinase 2)
- RAD51B (RAD51 paralog B)
- SEMA3C (semaphorin 3C)
- IFIH1 (interferon induced with helicase C domain 1)
- MT2A (metallothionein 2A)
- ZC3HAV1 (zinc finger CCCH-type containing, antiviral 1)
- GBE1 (1,4-alpha-glucan branching enzyme 1)
- PRELID2 (PRELI domain containing 2)
- TSC22D1 (TSC22 domain family member 1)
- EXOC4 (exocyst complex component 4)
- CSMD3 (CUB and Sushi multiple domains 3)
- HDAC9 (histone deacetylase 9)
- EPHA4 (EPH receptor A4)
- LPP (LIM domain containing preferred translocation partner in lipoma)
- PTK2 (protein tyrosine kinase 2)
- IFI6 (interferon alpha inducible protein 6)
- IL1RAPL1 (interleukin 1 receptor accessory protein like 1)
- PMP22 (peripheral myelin protein 22)
- SMYD3 (SET and MYND domain containing 3)
- IFIT3 (interferon induced protein with tetratricopeptide repeats 3)
- OAS3 (2'-5'-oligoadenylate synthetase 3)
- DPH6 (diphthamine biosynthesis 6)
- BICD1 (BICD cargo adaptor 1)
- TRIM56 (tripartite motif containing 56)
- GNGT1 (G protein subunit gamma transducin 1)
- DNAH14 (dynein axonemal heavy chain 14)
- SMCHD1 (structural maintenance of chromosomes flexible hinge domain containing 1)
- ZNFX1 (zinc finger NFX1-type containing 1)
- RAB27B (RAB27B, member RAS oncogene family)
- RPS19 (ribosomal protein S19)
- H1-0 (H1.0 linker histone)
- DNER (delta/notch like EGF repeat containing)
- SAMHD1 (SAM and HD domain containing deoxynucleoside triphosphate triphosphohydrolase 1)
- RPL36 (ribosomal protein L36)
- SLC25A37 (solute carrier family 25 member 37)
- PNPT1 (polyribonucleotide nucleotidyltransferase 1)
- RPL35A (ribosomal protein L35a)
- RUNX1 (RUNX family transcription factor 1)
- EGFR (epidermal growth factor receptor)
- EFNA5 (ephrin A5)
- B2M (beta-2-microglobulin)
- TTC28 (tetratricopeptide repeat domain 28)
- IQCJ-SCHIP1 (IQCJ-SCHIP1 readthrough)
- SDK1 (sidekick cell adhesion molecule 1)
- ZMYND8 (zinc finger MYND-type containing 8)
- COL5A2 (collagen type V alpha 2 chain)
- FAF1 (Fas associated factor 1)
- NPAS2 (neuronal PAS domain protein 2)
- TANC2 (tetratricopeptide repeat, ankyrin repeat and coiled-coil containing 2)
- ISG15 (ISG15 ubiquitin like modifier)
- PARP9 (poly(ADP-ribose) polymerase family member 9)
- IFIT2 (interferon induced protein with tetratricopeptide repeats 2)
- CDK6 (cyclin dependent kinase 6)
- TPRG1 (tumor protein p63 regulated 1)
- SPIDR (scaffold protein involved in DNA repair)
- DTX3L (deltex E3 ubiquitin ligase 3L)
- CMIP (c-Maf inducing protein)
- VCL (vinculin)
- RPLP1 (ribosomal protein lateral stalk subunit P1)
- SERPINE1 (serpin family E member 1)
- WDR27 (WD repeat domain 27)
- XAF1 (XIAP associated factor 1)
- INPP4B (inositol polyphosphate-4-phosphatase type II B)
- AEBP2 (AE binding protein 2)
- ANKIB1 (ankyrin repeat and IBR domain containing 1)
- MBD5 (methyl-CpG binding domain protein 5)
- ECE1 (endothelin converting enzyme 1)
- PRKCE (protein kinase C epsilon)
- SDC4 (syndecan 4)
- HLA-A (major histocompatibility complex, class I, A)
- HLA-E (major histocompatibility complex, class I, E)
- RPLP2 (ribosomal protein lateral stalk subunit P2)
- SLC39A10 (solute carrier family 39 member 10)
- PMEPA1 (prostate transmembrane protein, androgen induced 1)
- TGM2 (transglutaminase 2)
- OSMR (oncostatin M receptor)

Gene set: Methotrexate_MIA PaCa-2
Methotrexate perturbation in MIA PaCa-2 cell line (Tahoe Therapeutics)
